Organism: Homo sapiens
Source: Harmonizome dataset Carcinogenome Chemical Perturbation Carcinogenicity Signatures
Set type: small molecule perturbation
Association: gene-small molecule perturbation associations by differential expression of gene following small molecule perturbation
Measurement: gene expression by L1000 assay

Increased expression (7):
- STK10 (serine/threonine kinase 10)
- CCNF (cyclin F)
- TBC1D9B (TBC1 domain family member 9B)
- BMP4 (bone morphogenetic protein 4)
- YTHDF1 (YTH N6-methyladenosine RNA binding protein F1)
- PKIG (cAMP-dependent protein kinase inhibitor gamma)
- LSM14B (LSM family member 14B)

Decreased expression (14):
YME1L1, BASP1, PSMD2, SLC35F2, MT1X, HSPA1A, PDSS1, ABI1, MAP7, MPC2, WASHC4, POLG2, KCNK1, KIF14

Gene list: CRCGN016_MCF10A.TP53.M_24H:G24
2,6-dimethylaniline 10.91 um perturbation at 24 h in MCF10A.TP53.M (Carcinogenome)
